Organism: Homo sapiens
Source: Enrichr library LINCS L1000 Chem Pert
Set type: genes differentially expressed after treatment with a drug or compound
Resource: https://clue.io/

Up-regulated or higher (47):
- COPE (coat protein complex I subunit epsilon)
- ARHGDIB (Rho GDP dissociation inhibitor beta)
- LSM14A (LSM14A mRNA processing body assembly factor)
- BABAM2 (BRISC and BRCA1 A complex member 2)
- NOSIP (nitric oxide synthase interacting protein)
- BLOC1S1 (biogenesis of lysosomal organelles complex 1 subunit 1)
- HNRNPA3 (heterogeneous nuclear ribonucleoprotein A3)
- TFDP1 (transcription factor Dp-1)
- HESX1 (HESX homeobox 1)
- EGFR (epidermal growth factor receptor)
- CREB3L1 (cAMP responsive element binding protein 3 like 1)
- RPN1 (ribophorin I)
- ASB1 (ankyrin repeat and SOCS box containing 1)
- PSME2 (proteasome activator subunit 2)
- BOP1 (BOP1 ribosomal biogenesis factor)
- HNRNPH2 (heterogeneous nuclear ribonucleoprotein H2)
- PKP3 (plakophilin 3)
- CTBP2 (C-terminal binding protein 2)
- DEGS1 (delta 4-desaturase, sphingolipid 1)
- CCDC40 (coiled-coil domain 40 molecular ruler complex subunit)
- CD84 (CD84 molecule)
- LAGE3 (L antigen family member 3)
- LYRM1 (LYR motif containing 1)
- FLOT1 (flotillin 1)
- CD47 (CD47 molecule)
- HRH3 (histamine receptor H3)
- ANKRD27 (ankyrin repeat domain 27)
- ST8SIA3 (ST8 alpha-N-acetyl-neuraminide alpha-2,8-sialyltransferase 3)
- MYLK (myosin light chain kinase)
- ATP5MJ (ATP synthase membrane subunit j)
- CCDC33 (coiled-coil domain containing 33)
- DCPS (decapping enzyme, scavenger)
- CLDN9 (claudin 9)
- KDR (kinase insert domain receptor)
- AP3S2 (adaptor related protein complex 3 subunit sigma 2)
- CALM1 (calmodulin 1)
- APAF1 (apoptotic peptidase activating factor 1)
- STAT5B (signal transducer and activator of transcription 5B)
- CHIC2 (cysteine rich hydrophobic domain 2)
- OXA1L (OXA1L mitochondrial inner membrane insertase)
- LILRB3 (leukocyte immunoglobulin like receptor B3)
- OXCT1 (3-oxoacid CoA-transferase 1)
- ELMO1 (engulfment and cell motility 1)
- HROB (homologous recombination factor with OB-fold)
- ARHGEF40 (Rho guanine nucleotide exchange factor 40)
- BTN3A1 (butyrophilin subfamily 3 member A1)
- DAXX (death domain associated protein)

Down-regulated or lower (24):
- CCKAR (cholecystokinin A receptor)
- GABBR2 (gamma-aminobutyric acid type B receptor subunit 2)
- KDM6A (lysine demethylase 6A)
- NR0B1 (nuclear receptor subfamily 0 group B member 1)
- L1TD1 (LINE1 type transposase domain containing 1)
- CNPPD1 (cyclin Pas1/PHO80 domain containing 1)
- CCNB2 (cyclin B2)
- NFIB (nuclear factor I B)
- EPB41L1 (erythrocyte membrane protein band 4.1 like 1)
- CD86 (CD86 molecule)
- ALMS1 (ALMS1 centrosome and basal body associated protein)
- KRAS (KRas proto-oncogene, GTPase)
- WASHC3 (WASH complex subunit 3)
- L1CAM (L1 cell adhesion molecule)
- ATP6V1E1 (ATPase H+ transporting V1 subunit E1)
- HS3ST3A1 (heparan sulfate-glucosamine 3-sulfotransferase 3A1)
- AMZ2 (archaelysin family metallopeptidase 2)
- KCNJ12 (potassium inwardly rectifying channel subfamily J member 12)
- ANK1 (ankyrin 1)
- NR0B2 (nuclear receptor subfamily 0 group B member 2)
- ITGA8 (integrin subunit alpha 8)
- DBH (dopamine beta-hydroxylase)
- EPS8L2 (EPS8 signaling adaptor L2)
- ZWILCH (zwilch kinetochore protein)

Gene list: CPC008 VCAP 24H-ncgc00167094-01-10.0
